# BRD-K02708799_GSK-1059615_HEPG2_24_h_10_um

Organism: Homo sapiens
Source: Harmonizome dataset LINCS L1000 CMAP Signatures of Differentially Expressed Genes for Small Molecules
Set type: small molecule perturbation
Association: gene-small molecule associations by differential expression of gene following small molecule perturbation
Measurement: gene expression by L1000 assay

Increased expression (263):
LGALS8, DDX17, LDOC1, ASAP2, TLE2, EIF1, NPC1, GSDMB, PNISR, PDLIM5, FAXDC2, GREM1, SNHG32, CP, RPS27L, GRIA2, GPR137B, SECISBP2L, SRC, ITGA3, CPD, ACBD3, BTG1, MTA1, DST,
TXNIP, PKN1, GRN, ST6GAL1, GRB10, OPN3, CYP1B1, MGLL, FAM50A, CEACAM6, IFRD1, GDPD5, RALBP1, ERBB2, ANXA10, RHOBTB3, PCGF2, PCK2, MGAT4B, MED1, FEZ2, MTMR11, ALDH6A1, NR1D2, ZNF277,
IRS2, LY75, AKR1C3, PRAF2, PAN2, TBC1D16, CXCL5, HDAC6, GULP1, TM4SF4, MVP, TCF4, MTUS1, MLPH, DDAH1, ATP9A, SLC11A2, DDIT3, PEX11A, CSGALNACT1, ADGRE5, SCAMP1, AKR1C2, WSB1, POLD4,
PYGL, PKD1P1, PLAT, MET, HEBP1, RBKS, VPS13B, CERS6, COL9A2, DKK1, GPATCH8, PHGDH, AGTR1, FOXO4, CDH17, PLPP2, SAT1, CCNG2, H2AC6, S100P, HSD17B11, SRRM2, NBR1, KRT81, CRIM1,
TGM2, PCK1, GSDME, SQSTM1, CALCOCO1, ANK2, NELL2, SULT1A1, H1-0, BNIP3L, PTX3, TMC5, KCNMA1, GOLGA8A, DUSP6, PDZK1IP1, NAV2, SRPX, TSC2, NDRG1, NNMT, MDK, MFAP2, CLCN3, SEMA3B,
LETMD1, APOE, CAMK2N1, TSPAN8, COLEC12, SOX9, TF, LRP10, HSPA1A, TFE3, ADGRG6, MARCKS, GABARAPL1, HBP1, SPATA20, WIPI1, TM4SF20, NUPR1, AKR1C1, TWF2, ABCC3, NQO1, NFIB, PROM1, TBL1X,
DUSP10, TARBP1, APOD, SLC7A1, TMEM50A, CCN2, RNMT, KLF6, 1060P11.3, KCNN4, ATF4, VEGFC, RPS11, CDKN1C, BAZ2B, EDN1, CST1, TMSB15A, EPS8, TGFBR2, HTATIP2, ANKRD28, CYBA, BDH1, CDK19,
VNN1, MYO6, MFAP5, CLMN, SLC7A7, CRISP3, CLCN4, IGF1R, CBS, TFPI, PNMA2, LTBP3, ANKRD10, ASS1, SCPEP1, COBL, GCNT3, ZBTB38, IGF2BP3, TFF1, CTSD, RAP2A, EIF4B, PPM1H, NIPSNAP1,
MAFF, FAM114A1, CAMLG, STOM, PPARG, OBSL1, FLNB, ANK3, CTDSP2, ARHGAP29, SULT1C2, CCNB1IP1, ZNF91, YARS1, IDO1, TPBG, FBLN1, ASNS, DNAJC6, MAP4, TNS3, TNFRSF10B, EML3, AGR2, PIK3R1,
PLCB4, ERBB3, GABARAP, PDCD4, TPP1, PDZD8, SYT1, DDB2, SLC7A11, COCH, IGBP1, CYFIP2, C1RL, AKAP8L, FOXN3, SLC75A1, PLCB1, AOX1, SPOCK1, DCLK1, DOCK9, DHRS3, ABHD4, YPEL5, LEPROT,
EFNA5, MACF1, PLAAT3, PRKCSH, DEPP1, MT1M, FGG, COL9A3, STXBP2, LBH, LEPR, HSD17B2, MAP1B

Decreased expression (260):
IL1R1, TPM4, PSMA6, B3GNT1, PNP, TMEM158, SELENOP, TPPP3, SELL, G3BP1, ALOX5, TMEM38B, VSNL1, CD164, GALNT3, GINS1, LGALS3BP, TK1, NME1, IGFBP5, TPSAB1, PHLDA1, FDFT1, IL1RN, PGAM1,
JCHAIN, SCGB2A1, SPARC, SGCB, CTSC, CCNE1, CXCL13, PTP4A1, CDC42, PBK, MCAM, TUBB4B, CDC25A, SPP1, TUBB2A, FDX1, ADM, TM4SF1, SFN, CCNA2, CD48, STK17A, S100A8, FABP5, ACTA2,
RNASE2, FEN1, TMEM97, RRM1, FCER1A, MCM10, RHOH, UCHL3, CCNE2, FOSL1, COL1A2, TCF21, UCHL5, DSCC1, NXT1, THY1, CTSH, KRT6A, PSMD12, EIF1AY, NDUFA8, CHI3L1, HOPX, KPNA2, TACSTD2,
ADIRF, HIRA, ATAD2, SERPINB4, ADAM9, DHRS2, S100A9, TFRC, CASP7, CLU, XIST, KCTD12, IL1R2, IL13RA2, DHCR24, RFC3, S100A2, FHL1, MLEC, H2AX, MS4A1, CCT2, TAGLN, SERPINB3, SDF2L1,
RRM2, CD27, SRGN, EEF1E1, CD1E, MCM5, SLPI, SPRR3, ALDOA, CHEK2, HMGCS1, FXYD3, JAG1, CPA3, EREG, NUP85, IGFBP2, KRT13, TRIP13, SLC47A1, JPT1, COL15A1, TMEM70, MPZL2, MAGEA3,
GINS2, PDGFRA, SERPINA1, AQP3, HSD11B1, MAB21L2, CCND2, ASF1A, CSTA, HCAR3, RAD23B, SPARCL1, POLA2, PI3, UGCG, RCC1, PLN, CD24, GCLM, HTRA1, CFH, KRT17, NKX3-1, COL6A3, TMPO,
RAB20, CDC6, CLIC5, MCM6, MLLT11, S100A7, SKP2, CDK1, CISH, MRPL35, PAK1IP1, IGF1, ZNF22, HMOX1, TXNDC9, ALDH1A3, IGL, PRDX2, NTRK2, FOXF1, ENPP2, GRWD1, SPRR1B, GGH, RAD51C,
CYP4B1, CORO1A, SLC5A6, GPI, GLIPR1, ID3, TIPIN, C1orf116, ME2, POLE2, PEBP1, ZEB1, TNFAIP3, TIMM8B, ODC1, ECM1, SCML1, IDH3A, PHLDA2, TFDP1, CAT, SNRPG, DLAT, CETN2, RGS1,
PCP4, SNRNP25, PEG3, PPIF, VDAC1, PRPS1, LYZ, ELANE, COL3A1, C1S, CADM1, IGHD, LY96, SPR, PTHLH, CKS2, IGHM, LAMP3, VDAC3, ORM1, ID4, POLR1G, KRT6B, ADI1, LMO4,
SERPINE1, LRRC17, YAP1, TCTN1, DCN, RANBP1, DNAJA1, PAICS, H4C3, GTF2A2, TSPAN4, CCL18, WDR77, HSPB8, VRK1, EXOSC4, P2RY14, RRS1, TPSB2, CD200, GPNMB, AMIGO2, SERPINF1, SEPHS1, ZWINT,
MRPS7, ISG15, MCM4, DDIT4, MAGEA6, GJA1, LAMA3, KIT, DUT, LUM
